Organism: Homo sapiens
Source: Harmonizome dataset CMAP Signatures of Differentially Expressed Genes for Small Molecules
Set type: small molecule perturbation
Association: gene-small molecule associations by differential expression of gene following small molecule perturbation
Measurement: gene expression by microarray

Increased expression (98):
- ABCG1 (ATP binding cassette subfamily G member 1)
- ADAM5 (ADAM metallopeptidase domain 5 (pseudogene))
- ADAP1 (ArfGAP with dual PH domains 1)
- AGXT (alanine--glyoxylate aminotransferase)
- ALK (ALK receptor tyrosine kinase)
- ALPP (alkaline phosphatase, placental)
- AMPH (amphiphysin)
- ATN1 (atrophin 1)
- ATXN3L (ataxin 3 like)
- CALHM2 (calcium homeostasis modulator family member 2)
- CD247 (CD247 molecule)
- CD40 (CD40 molecule)
- CDKN1C (cyclin dependent kinase inhibitor 1C)
- CHI3L2 (chitinase 3 like 2)
- CLDN1 (claudin 1)
- CLEC4E (C-type lectin domain family 4 member E)
- COL1A1 (collagen type I alpha 1 chain)
- COPZ2 (coat protein complex I subunit zeta 2)
- CYP4F12 (cytochrome P450 family 4 subfamily F member 12)
- DBNDD1 (dysbindin domain containing 1)
- DIO2 (iodothyronine deiodinase 2)
- DIRAS3 (DIRAS family GTPase 3)
- DMC1 (DNA meiotic recombinase 1)
- DMP1 (dentin matrix acidic phosphoprotein 1)
- DNAI7 (dynein axonemal intermediate chain 7)
- DNAJB12 (DnaJ heat shock protein family (Hsp40) member B12)
- DNAJC4 (DnaJ heat shock protein family (Hsp40) member C4)
- DOCK5 (dedicator of cytokinesis 5)
- DUSP21 (dual specificity phosphatase 21)
- ELOVL5 (ELOVL fatty acid elongase 5)
- FLJ11710
- GJB5 (gap junction protein beta 5)
- GPR135 (G protein-coupled receptor 135)
- GPR27 (G protein-coupled receptor 27)
- GPRC5D (G protein-coupled receptor class C group 5 member D)
- GRIN1 (glutamate ionotropic receptor NMDA type subunit 1)
- GRM7 (glutamate metabotropic receptor 7)
- H2BC13 (H2B clustered histone 13)
- H2BC15 (H2B clustered histone 15)
- HLA-DRB4 (major histocompatibility complex, class II, DR beta 4)
- HNF4A (hepatocyte nuclear factor 4 alpha)
- ICOS (inducible T cell costimulator)
- IL36RN (interleukin 36 receptor antagonist)
- ITGAL (integrin subunit alpha L)
- KALRN (kalirin RhoGEF kinase)
- KCNIP2 (potassium voltage-gated channel interacting protein 2)
- KCNJ5 (potassium inwardly rectifying channel subfamily J member 5)
- KIF17 (kinesin family member 17)
- KLHL29 (kelch like family member 29)
- KLRC3 (killer cell lectin like receptor C3)
- KRTAP2-4 (keratin associated protein 2-4)
- LGALS9 (galectin 9)
- LRIG1 (leucine rich repeats and immunoglobulin like domains 1)
- MEAK7 (MTOR associated protein MEAK7)
- MLN (motilin)
- MMP15 (matrix metallopeptidase 15)
- MMP16 (matrix metallopeptidase 16)
- MON2 (MON2 regulator of endosome-to-Golgi trafficking)
- MUC13 (mucin 13, cell surface associated)
- MUC3B (mucin 3B, cell surface associated)
- MVB12B (multivesicular body subunit 12B)
- MXD4 (MAX dimerization protein 4)
- NMT2 (N-myristoyltransferase 2)
- NTRK3 (neurotrophic receptor tyrosine kinase 3)
- PARVA (parvin alpha)
- PATZ1 (POZ/BTB and AT hook containing zinc finger 1)
- PCDHA5 (protocadherin alpha 5)
- PCK1 (phosphoenolpyruvate carboxykinase 1)
- PDE4B (phosphodiesterase 4B)
- PIWIL2 (piwi like RNA-mediated gene silencing 2)
- PLK3 (polo like kinase 3)
- PNMA8A (PNMA family member 8A)
- PPP2R1B (protein phosphatase 2 scaffold subunit Abeta)
- PSG1 (pregnancy specific beta-1-glycoprotein 1)
- QTGAL (queuosine-tRNA galactosyltransferase)
- RAB3D (RAB3D, member RAS oncogene family)
- RAB3IL1 (RAB3A interacting protein like 1)
- RHCE (Rh blood group CcEe antigens)
- RPL35A (ribosomal protein L35a)
- RPS4Y1 (ribosomal protein S4 Y-linked 1)
- SCD (stearoyl-CoA desaturase)
- SEMA4A (semaphorin 4A)
- SEMA5A (semaphorin 5A)
- SH3BP1 (SH3 domain binding protein 1)
- SLAMF7 (SLAM family member 7)
- SNCA (synuclein alpha)
- SOS2 (SOS Ras/Rho guanine nucleotide exchange factor 2)
- SP1 (Sp1 transcription factor)
- SP140 (SP140 nuclear body protein)
- SPOCK3 (SPARC (osteonectin), cwcv and kazal like domains proteoglycan 3)
- SULF1 (sulfatase 1)
- SWAP70 (switching B cell complex subunit SWAP70)
- TBX1 (T-box transcription factor 1)
- TBX21 (T-box transcription factor 21)
- TNFSF10 (TNF superfamily member 10)
- TRMT44 (tRNA methyltransferase 44 homolog)
- UTP14A (UTP14A small subunit processome component)
- VAV2 (vav guanine nucleotide exchange factor 2)

Decreased expression (98):
- ABCG2 (ATP binding cassette subfamily G member 2 (JR blood group))
- ARHGEF1 (Rho guanine nucleotide exchange factor 1)
- ATG10 (autophagy related 10)
- AURKC (aurora kinase C)
- BAHCC1 (BAH domain and coiled-coil containing 1)
- BAX (BCL2 associated X, apoptosis regulator)
- CBL (Cbl proto-oncogene)
- CBLIF (cobalamin binding intrinsic factor)
- CBS (cystathionine beta-synthase)
- CCDC134 (coiled-coil domain containing 134)
- CCDC186 (coiled-coil domain containing 186)
- CD34 (CD34 molecule)
- CD79B (CD79b molecule)
- CFAP69 (cilia and flagella associated protein 69)
- CGREF1 (cell growth regulator with EF-hand domain 1)
- CHM (CHM Rab escort protein)
- COLGALT2 (collagen beta(1-O)galactosyltransferase 2)
- CPZ (carboxypeptidase Z)
- DOC2A (double C2 domain alpha)
- DPF3 (double PHD fingers 3)
- DUSP9 (dual specificity phosphatase 9)
- EPB41L5 (erythrocyte membrane protein band 4.1 like 5)
- FGFR4 (fibroblast growth factor receptor 4)
- GABRR2 (gamma-aminobutyric acid type A receptor subunit rho2)
- GAL3ST4 (galactose-3-O-sulfotransferase 4)
- GK3 (glycerol kinase 3)
- GNG7 (G protein subunit gamma 7)
- GPR21 (G protein-coupled receptor 21)
- H2AC16 (H2A clustered histone 16)
- HAAO (3-hydroxyanthranilate 3,4-dioxygenase)
- HAL (histidine ammonia-lyase)
- HDAC7 (histone deacetylase 7)
- HIVEP3 (HIVEP zinc finger 3)
- HOXC11 (homeobox C11)
- HROB (homologous recombination factor with OB-fold)
- IDI2-AS1 (IDI2 antisense RNA 1)
- IFIT3 (interferon induced protein with tetratricopeptide repeats 3)
- IL11RA (interleukin 11 receptor subunit alpha)
- IL12A (interleukin 12A)
- KCNJ2 (potassium inwardly rectifying channel subfamily J member 2)
- KCTD17 (potassium channel tetramerization domain containing 17)
- KLHL36 (kelch like family member 36)
- KMT5A (lysine methyltransferase 5A)
- KRT37 (keratin 37)
- LINC00472 (long independently transcribed non-coding RNA 472)
- LMTK2 (lemur tail kinase 2)
- LOC157562
- LRRC37A4P (leucine rich repeat containing 37 member A4, pseudogene)
- MNX1 (motor neuron and pancreas homeobox 1)
- MRM1 (mitochondrial rRNA methyltransferase 1)
- MTA2 (metastasis associated 1 family member 2)
- NELL2 (neural EGFL like 2)
- NGF (nerve growth factor)
- NPIPB15 (nuclear pore complex interacting protein family member B15)
- NRSN2 (neurensin 2)
- NTSR1 (neurotensin receptor 1)
- OR7E47P (olfactory receptor family 7 subfamily E member 47 pseudogene)
- OVGP1 (oviductal glycoprotein 1)
- PAIP2B (poly(A) binding protein interacting protein 2B)
- PAQR5 (progestin and adipoQ receptor family member 5)
- PARP3 (poly(ADP-ribose) polymerase family member 3)
- PDK4 (pyruvate dehydrogenase kinase 4)
- PILRB (paired immunoglobin like type 2 receptor beta)
- PIN1P1 (peptidylprolyl cis/trans isomerase, NIMA-interacting 1 pseudogene 1)
- PIP (prolactin induced protein)
- PRKAB2 (protein kinase AMP-activated non-catalytic subunit beta 2)
- PRR15L (proline rich 15 like)
- PSTPIP2 (proline-serine-threonine phosphatase interacting protein 2)
- PTPRS (protein tyrosine phosphatase receptor type S)
- QPCTL (glutaminyl-peptide cyclotransferase like)
- RGCC (regulator of cell cycle)
- ROBO3 (roundabout guidance receptor 3)
- SAMD9 (sterile alpha motif domain containing 9)
- SAYSD1 (SAYSVFN motif domain containing 1)
- SCGB2A2 (secretoglobin family 2A member 2)
- SEC14L5 (SEC14 like lipid binding 5)
- SGK2 (serum/glucocorticoid regulated kinase 2)
- SH3TC1 (SH3 domain and tetratricopeptide repeats 1)
- SLC2A9 (solute carrier family 2 member 9)
- SLC46A3 (solute carrier family 46 member 3)
- SLN (sarcolipin)
- STAB2 (stabilin 2)
- SUZ12P1 (SUZ12 pseudogene 1)
- TBX19 (T-box transcription factor 19)
- TCN1 (transcobalamin 1)
- TIMP4 (TIMP metallopeptidase inhibitor 4)
- TPCN1 (two pore segment channel 1)
- TRIM25 (tripartite motif containing 25)
- TSNAXIP1 (translin associated factor X interacting protein 1)
- TSPAN32 (tetraspanin 32)
- TUBA4B (tubulin alpha 4b)
- VGF (VGF nerve growth factor inducible)
- VLDLR (very low density lipoprotein receptor)
- ZBTB22 (zinc finger and BTB domain containing 22)
- ZNF334 (zinc finger protein 334)
- ZNF37BP (zinc finger protein 37B, pseudogene)
- ZNF76 (zinc finger protein 76)
- ZNF862 (zinc finger protein 862)

Gene set: mexiletine-3781
